Organism: Homo sapiens
Source: Enrichr library LINCS L1000 Chem Pert
Set type: genes differentially expressed after treatment with a drug or compound
Resource: https://clue.io/

Up-regulated or higher (135):
SOD2, ALOX5AP, ZNF329, BCL7C, DDX31, AHCYL2, FKBP14, HNF4G, RAB2A, PPIA, ESR1, ADAMTS8, JPT2, IGHM, CEP290, RFX1, DPT, CTF1, UBAP2L, LDB3, TRPM3, ZFAND5, CAST, OLFML2B, IL15,
TDRD3, GTF2E2, ALG8, RPA1, CEP104, EN2, CD24, CYP2R1, STUM, HUS1, ARHGAP33, NPY, RBCK1, HERC6, GSAP, CYP1A2, PTPRF, C11orf71, P4HA2, PLXNB2, DPF2, LOC220594, PTPRC, RIMS2, HSP90B1,
RPL18, SPINK2, COPZ2, HSPG2, DLEC1, LOC100508797, SLC30A10, NRTN, RNASEH2A, CARMIL1, PTMA, ACAA2, AGRN, KCNN4, HAVCR1, BTF3P11, P2RY14, RREB1, PKLR, MGRN1, CHMP6, PRUNE1, ADCYAP1, PRCP, RPS6,
TMEM109, IPO7, KCNK7, MTMR4, P2RY2, MIIP, PPFIBP1, ELAC2, IFT81, TNFRSF11B, ARHGAP35, DTNA, PHGDH, ITGA2B, ITGB5, NEU2, NPEPL1, INHBE, LHFPL6, SERPINB13, PPFIBP2, PVALB, PTPN21, NR2E3, ITPK1,
HSPH1, CCL25, CCDC59, FERMT2, LOXL2, GPR22, PVR, REEP4, DEPTOR, OR1D2, GABBR2, EN1, CCND2, CACNB2, NREP, PPP1R14D, TTC3, COPZ1, SLC29A1, NQO2, EI24, HEMK1, PTPRO, CD44, AAGAB,
ADD3, KCNMA1, POLR2B, AURKA, DICER1, PLSCR2, ZNF586, NRXN2, NRSN2, TCP10L3

Down-regulated or lower (88):
- ERMP1 (endoplasmic reticulum metallopeptidase 1)
- FBXO11 (F-box protein 11)
- ETV5 (ETS variant transcription factor 5)
- DLGAP1 (DLG associated protein 1)
- CALML5 (calmodulin like 5)
- APOBEC3G (apolipoprotein B mRNA editing enzyme catalytic subunit 3G)
- ATP6V1D (ATPase H+ transporting V1 subunit D)
- EVA1B (eva-1 homolog B)
- MACF1 (microtubule actin crosslinking factor 1)
- AMPD3 (adenosine monophosphate deaminase 3)
- CALCOCO1 (calcium binding and coiled-coil domain 1)
- CABP1 (calcium binding protein 1)
- PIK3R4 (phosphoinositide-3-kinase regulatory subunit 4)
- IGF1R (insulin like growth factor 1 receptor)
- CEBPE (CCAAT enhancer binding protein epsilon)
- ITFG2 (integrin alpha FG-GAP repeat containing 2)
- APOC4 (apolipoprotein C4)
- IDH2 (isocitrate dehydrogenase (NADP(+)) 2)
- TCEA2 (transcription elongation factor A2)
- CCL22 (C-C motif chemokine ligand 22)
- CRYGA (crystallin gamma A)
- GBE1 (1,4-alpha-glucan branching enzyme 1)
- EBLN2 (endogenous Bornavirus like nucleoprotein 2)
- NGRN (neugrin, neurite outgrowth associated)
- BRCA2 (BRCA2 DNA repair associated)
- CLASP1 (cytoplasmic linker associated protein 1)
- ZNF821 (zinc finger protein 821)
- INSIG1 (insulin induced gene 1)
- NSG1 (neuronal vesicle trafficking associated 1)
- CAPRIN2 (caprin family member 2)
- CRYGB (crystallin gamma B)
- COPB2 (coat protein complex I subunit beta 2)
- GRK5 (G protein-coupled receptor kinase 5)
- DLK2 (delta like non-canonical Notch ligand 2)
- CCN2 (cellular communication network factor 2)
- ASH1L (ASH1 like histone lysine methyltransferase)
- DTNB (dystrobrevin beta)
- AKT1 (AKT serine/threonine kinase 1)
- CLINT1 (clathrin interactor 1)
- CA4 (carbonic anhydrase 4)
- NUP62 (nucleoporin 62)
- DNAH3 (dynein axonemal heavy chain 3)
- CTNND1 (catenin delta 1)
- ABCC3 (ATP binding cassette subfamily C member 3)
- ASGR2 (asialoglycoprotein receptor 2)
- CYP2A7 (cytochrome P450 family 2 subfamily A member 7)
- CALM1 (calmodulin 1)
- POP4 (POP4 ribonuclease P/MRP subunit)
- QTMAN (queuosine-tRNA mannosyltransferase)
- ABHD2 (abhydrolase domain containing 2, acylglycerol lipase)
- CEACAM5 (CEA cell adhesion molecule 5)
- ARL4C (ARF like GTPase 4C)
- GINS2 (GINS complex subunit 2)
- NTRK2 (neurotrophic receptor tyrosine kinase 2)
- CD8B (CD8 subunit beta)
- OR10J1 (olfactory receptor family 10 subfamily J member 1)
- RAB31 (RAB31, member RAS oncogene family)
- APRT (adenine phosphoribosyltransferase)
- CRYGC (crystallin gamma C)
- DYRK1B (dual specificity tyrosine phosphorylation regulated kinase 1B)
- AKIRIN2-AS1
- ERG28 (ergosterol biosynthesis 28 homolog)
- CALB2 (calbindin 2)
- STAT5B (signal transducer and activator of transcription 5B)
- AKR1A1 (aldo-keto reductase family 1 member A1)
- CTNNAL1 (catenin alpha like 1)
- CACYBP (calcyclin binding protein)
- C6orf47 (chromosome 6 open reading frame 47)
- AMACR (alpha-methylacyl-CoA racemase)
- AICDA (activation induced cytidine deaminase)
- GNG5 (G protein subunit gamma 5)
- ADAM23 (ADAM metallopeptidase domain 23)
- BHLHE40 (basic helix-loop-helix family member e40)
- ZNF862 (zinc finger protein 862)
- ATXN7L1 (ataxin 7 like 1)
- CD59 (CD59 molecule (CD59 blood group))
- ZNF83 (zinc finger protein 83)
- ALDH7A1 (aldehyde dehydrogenase 7 family member A1)
- DHRS9 (dehydrogenase/reductase 9)
- CACFD1 (calcium channel flower domain containing 1)
- CYTL1 (cytokine like 1)
- CDKN2A (cyclin dependent kinase inhibitor 2A)
- CRB1 (crumbs cell polarity complex component 1)
- SRC (SRC proto-oncogene, non-receptor tyrosine kinase)
- DIAPH1 (diaphanous related formin 1)
- CA9 (carbonic anhydrase 9)
- RSU1 (Ras suppressor protein 1)
- APPBP2 (amyloid beta precursor protein binding protein 2)

Gene set: CPC017 NPC 24H-piplartine-10.0
